Organism: Homo sapiens
Source: Harmonizome dataset LINCS L1000 CMAP Signatures of Differentially Expressed Genes for Small Molecules
Set type: small molecule perturbation
Association: gene-small molecule associations by differential expression of gene following small molecule perturbation
Measurement: gene expression by L1000 assay

Increased expression (85):
- CDKN1A (cyclin dependent kinase inhibitor 1A)
- ST3GAL5 (ST3 beta-galactoside alpha-2,3-sialyltransferase 5)
- DUSP5 (dual specificity phosphatase 5)
- MME (membrane metalloendopeptidase)
- ABAT (4-aminobutyrate aminotransferase)
- HOMER3 (homer scaffold protein 3)
- IGFBP4 (insulin like growth factor binding protein 4)
- SH3YL1 (SH3 and SYLF domain containing 1)
- NOP53 (NOP53 ribosome biogenesis factor)
- PHGDH (phosphoglycerate dehydrogenase)
- PCP4 (Purkinje cell protein 4)
- 1060P11.3
- LXN (latexin)
- CDC42EP3 (CDC42 effector protein 3)
- GADD45B (growth arrest and DNA damage inducible beta)
- LAMA5 (laminin subunit alpha 5)
- NIBAN1 (niban apoptosis regulator 1)
- GADD45A (growth arrest and DNA damage inducible alpha)
- NOTCH1 (notch receptor 1)
- SERINC5 (serine incorporator 5)
- RPS6KA2 (ribosomal protein S6 kinase A2)
- LY96 (lymphocyte antigen 96)
- STC2 (stanniocalcin 2)
- GTF2IRD1 (GTF2I repeat domain containing 1)
- PRAF2 (PRA1 domain family member 2)
- ATP2B1 (ATPase plasma membrane Ca2+ transporting 1)
- CTSK (cathepsin K)
- MARCKSL1 (MARCKS like 1)
- MMD (monocyte to macrophage differentiation associated)
- WIPI1 (WD repeat domain, phosphoinositide interacting 1)
- ARHGEF2 (Rho/Rac guanine nucleotide exchange factor 2)
- QPCT (glutaminyl-peptide cyclotransferase)
- RAP1GAP (RAP1 GTPase activating protein)
- WARS1 (tryptophanyl-tRNA synthetase 1)
- TRDV3 (T cell receptor delta variable 3)
- ITGB4 (integrin subunit beta 4)
- RNF19B (ring finger protein 19B)
- DDIT3 (DNA damage inducible transcript 3)
- IER5 (immediate early response 5)
- NFIL3 (nuclear factor, interleukin 3 regulated)
- GDF15 (growth differentiation factor 15)
- AMOTL2 (angiomotin like 2)
- SEL1L3 (SEL1L family member 3)
- FHL2 (four and a half LIM domains 2)
- SMAD3 (SMAD family member 3)
- SHMT2 (serine hydroxymethyltransferase 2)
- VEGFA (vascular endothelial growth factor A)
- RRAGD (Ras related GTP binding D)
- PLAAT3 (phospholipase A and acyltransferase 3)
- CCNG2 (cyclin G2)
- TNFRSF10B (TNF receptor superfamily member 10b)
- NUPR1 (nuclear protein 1, transcriptional regulator)
- PFKM (phosphofructokinase, muscle)
- ASNS (asparagine synthetase (glutamine-hydrolyzing))
- EPHA2 (EPH receptor A2)
- SRGN (serglycin)
- ATP6V1D (ATPase H+ transporting V1 subunit D)
- ATF3 (activating transcription factor 3)
- NFKBIA (NFKB inhibitor alpha)
- CHN2 (chimerin 2)
- ADO (2-aminoethanethiol dioxygenase)
- FOXO3 (forkhead box O3)
- VAT1 (vesicle amine transport 1)
- TES (testin LIM domain protein)
- PEG3 (paternally expressed 3)
- MAFF (MAF bZIP transcription factor F)
- EIF3L (eukaryotic translation initiation factor 3 subunit L)
- WDR45 (WD repeat domain 45)
- EIF4EBP1 (eukaryotic translation initiation factor 4E binding protein 1)
- NCAM1 (neural cell adhesion molecule 1)
- TPP1 (tripeptidyl peptidase 1)
- CBS (cystathionine beta-synthase)
- TSC22D3 (TSC22 domain family member 3)
- KRT81 (keratin 81)
- MYC (MYC proto-oncogene, bHLH transcription factor)
- SAT1 (spermidine/spermine N1-acetyltransferase 1)
- DUSP4 (dual specificity phosphatase 4)
- SLC7A11 (solute carrier family 7 member 11)
- CAMK2N1 (calcium/calmodulin dependent protein kinase II inhibitor 1)
- DDIT4 (DNA damage inducible transcript 4)
- TRIB3 (tribbles pseudokinase 3)
- NAV2 (neuron navigator 2)
- ARG2 (arginase 2)
- ZFP36L1 (ZFP36 like 1 zinc finger CCCH-type)
- AKT3 (AKT serine/threonine kinase 3)

Decreased expression (57):
- ABCD3 (ATP binding cassette subfamily D member 3)
- AK1 (adenylate kinase 1)
- ANGPT1 (angiopoietin 1)
- ASF1B (anti-silencing function 1B histone chaperone)
- ATAD2 (ATPase family AAA domain containing 2)
- BIRC5 (baculoviral IAP repeat containing 5)
- CCNA2 (cyclin A2)
- CDC25A (cell division cycle 25A)
- CDC42 (cell division cycle 42)
- CDC6 (cell division cycle 6)
- CDK6 (cyclin dependent kinase 6)
- CPNE3 (copine 3)
- CRYZ (crystallin zeta)
- CTTN (cortactin)
- DTL (denticleless E3 ubiquitin protein ligase adapter)
- EBP (EBP cholestenol delta-isomerase)
- EIF1AX (eukaryotic translation initiation factor 1A X-linked)
- ELAVL1 (ELAV like RNA binding protein 1)
- FEN1 (flap structure-specific endonuclease 1)
- GINS2 (GINS complex subunit 2)
- H2AX (H2A.X variant histone)
- IMPA2 (inositol monophosphatase 2)
- KIF14 (kinesin family member 14)
- LTF (lactotransferrin)
- MCM10 (minichromosome maintenance 10 replication initiation factor)
- MKI67 (marker of proliferation Ki-67)
- MYBL2 (MYB proto-oncogene like 2)
- NAT1 (N-acetyltransferase 1)
- OLFM1 (olfactomedin 1)
- PCNA (proliferating cell nuclear antigen)
- POLE3 (DNA polymerase epsilon 3, accessory subunit)
- PPIF (peptidylprolyl isomerase F)
- PPP2R1B (protein phosphatase 2 scaffold subunit Abeta)
- PRP4K (pre-mRNA processing factor kinase PRP4K)
- RAB14 (RAB14, member RAS oncogene family)
- RFC5 (replication factor C subunit 5)
- RRM1 (ribonucleotide reductase catalytic subunit M1)
- RRM2 (ribonucleotide reductase regulatory subunit M2)
- SDC2 (syndecan 2)
- SMC2 (structural maintenance of chromosomes 2)
- SNRNP25 (small nuclear ribonucleoprotein U11/U12 subunit 25)
- SPTSSA (serine palmitoyltransferase small subunit A)
- STRA13
- SYNCRIP (synaptotagmin binding cytoplasmic RNA interacting protein)
- TENT5A (terminal nucleotidyltransferase 5A)
- TFPI (tissue factor pathway inhibitor)
- TMED2 (transmembrane p24 trafficking protein 2)
- TNFSF10 (TNF superfamily member 10)
- TPX2 (TPX2 microtubule nucleation factor)
- TRIP13 (thyroid hormone receptor interactor 13)
- TSPAN13 (tetraspanin 13)
- TUBB2A (tubulin beta 2A class IIa)
- TUBB3 (tubulin beta 3 class III)
- TUBB4B (tubulin beta 4B class IVb)
- VCAN (versican)
- YWHAB (tyrosine 3-monooxygenase/tryptophan 5-monooxygenase activation protein beta)
- ZWILCH (zwilch kinetochore protein)

Gene set: BRD-K39120595_-666_MCF7_24.0_h_10.0_um
